Organism: Homo sapiens
Source: PTMsigDB
Category: sites that change under a treatment, curated by PhosphoSitePlus

Proteins with sites that go up (3):
- MAPK1 (mitogen-activated protein kinase 1): T185 up; Y187 up; PMID 11278407, 18938240
- MAPK3 (mitogen-activated protein kinase 3): T202 up; Y204 up; PMID 11278407, 11397791, 18938240
- NOS3 (nitric oxide synthase 3): S1177 up; PMID 16527893, 11397791, 18693249

Signature: BRADYKININ
